Organism: Homo sapiens
Source: Enrichr library LINCS L1000 Chem Pert
Set type: genes differentially expressed after treatment with a drug or compound
Resource: https://clue.io/

Up-regulated or higher (10):
- PPP1R14B (protein phosphatase 1 regulatory inhibitor subunit 14B)
- RAD50 (RAD50 double strand break repair protein)
- ZNF329 (zinc finger protein 329)
- PPP2R5D (protein phosphatase 2 regulatory subunit B'delta)
- DNAI2 (dynein axonemal intermediate chain 2)
- KCNMA1 (potassium calcium-activated channel subfamily M alpha 1)
- XK (X-linked Kx blood group antigen, Kell and VPS13A binding protein)
- NUBP2 (NUBP iron-sulfur cluster assembly factor 2, cytosolic)
- HINT1 (histidine triad nucleotide binding protein 1)
- DNMT1 (DNA methyltransferase 1)

Down-regulated or lower (5):
ADCY2, AOAH, CGREF1, DENR, TFDP1

Set: CPC015 MCF7 6H-sb 415286-10.0
